Organism: Homo sapiens
Source: Enrichr library LINCS L1000 Chem Pert
Set type: genes differentially expressed after treatment with a drug or compound
Resource: https://clue.io/

Up-regulated or higher (85):
- ABCD3 (ATP binding cassette subfamily D member 3)
- ACTG1 (actin gamma 1)
- ADAMTS7 (ADAM metallopeptidase with thrombospondin type 1 motif 7)
- ADH5 (alcohol dehydrogenase 5 (class III), chi polypeptide)
- ADRB3 (adrenoceptor beta 3)
- AFF1 (ALF transcription elongation factor 1)
- AGRN (agrin)
- AK2 (adenylate kinase 2)
- AKR1B1 (aldo-keto reductase family 1 member B)
- ALDOA (aldolase, fructose-bisphosphate A)
- ALOX5AP (arachidonate 5-lipoxygenase activating protein)
- ALPG (alkaline phosphatase, germ cell)
- AOX1 (aldehyde oxidase 1)
- AQP1 (aquaporin 1 (Colton blood group))
- ARID5B (AT-rich interaction domain 5B)
- ATP5MJ (ATP synthase membrane subunit j)
- BLVRB (biliverdin reductase B)
- BRD3OS (BRD3 opposite strand)
- C11orf71 (chromosome 11 open reading frame 71)
- CA4 (carbonic anhydrase 4)
- CACNG4 (calcium voltage-gated channel auxiliary subunit gamma 4)
- CACNG5 (calcium voltage-gated channel auxiliary subunit gamma 5)
- CALU (calumenin)
- CAPN10 (calpain 10)
- CARMIL1 (capping protein regulator and myosin 1 linker 1)
- CCDC59 (coiled-coil domain containing 59)
- CCL25 (C-C motif chemokine ligand 25)
- CDK6 (cyclin dependent kinase 6)
- CDKN1B (cyclin dependent kinase inhibitor 1B)
- CEBPD (CCAAT enhancer binding protein delta)
- CEP104 (centrosomal protein 104)
- CEP85 (centrosomal protein 85)
- CHD7 (chromodomain helicase DNA binding protein 7)
- CHD8 (chromodomain helicase DNA binding protein 8)
- CHERP (calcium homeostasis endoplasmic reticulum protein)
- CLEC1B (C-type lectin domain family 1 member B)
- CLN5 (CLN5 lysosomal BMP synthase)
- COIL (coilin)
- CYP1A2 (cytochrome P450 family 1 subfamily A member 2)
- DKK3 (dickkopf Wnt signaling pathway inhibitor 3)
- DLEC1 (DLEC1 cilia and flagella associated protein)
- DTNA (dystrobrevin alpha)
- EI24 (EI24 autophagy associated transmembrane protein)
- EPS8 (EGFR pathway substrate 8, signaling adaptor)
- FAM120A (family with sequence similarity 120 member A)
- GM2A (ganglioside GM2 activator)
- HAVCR1 (hepatitis A virus cellular receptor 1)
- HDAC6 (histone deacetylase 6)
- HIGD1B (HIG1 hypoxia inducible domain family member 1B)
- HNRNPH2 (heterogeneous nuclear ribonucleoprotein H2)
- HNRNPUL2 (heterogeneous nuclear ribonucleoprotein U like 2)
- HOMER2 (homer scaffold protein 2)
- HSPG2 (heparan sulfate proteoglycan 2)
- IFNGR1 (interferon gamma receptor 1)
- IL17RB (interleukin 17 receptor B)
- ITGB3 (integrin subunit beta 3)
- ITPR1 (inositol 1,4,5-trisphosphate receptor type 1)
- JPT2 (Jupiter microtubule associated homolog 2)
- KIF5C (kinesin family member 5C)
- KIRREL1 (kirre like nephrin family adhesion molecule 1)
- LAP3 (leucine aminopeptidase 3)
- MTCL1 (microtubule crosslinking factor 1)
- NALF2 (NALCN channel auxiliary factor 2)
- NPBWR2 (neuropeptides B and W receptor 2)
- NR2F6 (nuclear receptor subfamily 2 group F member 6)
- OR10J1 (olfactory receptor family 10 subfamily J member 1)
- PLEKHH3 (pleckstrin homology, MyTH4 and FERM domain containing H3)
- PMP22 (peripheral myelin protein 22)
- PMPCA (peptidase, mitochondrial processing subunit alpha)
- PNLIPRP2 (pancreatic lipase related protein 2 (gene/pseudogene))
- PPP1CA (protein phosphatase 1 catalytic subunit alpha)
- PRCP (prolylcarboxypeptidase)
- PTPRF (protein tyrosine phosphatase receptor type F)
- RARB (retinoic acid receptor beta)
- RECK (reversion inducing cysteine rich protein with kazal motifs)
- SLC5A6 (solute carrier family 5 member 6)
- SMNDC1 (survival motor neuron domain containing 1)
- SMYD3 (SET and MYND domain containing 3)
- ST3GAL6 (ST3 beta-galactoside alpha-2,3-sialyltransferase 6)
- TSKU (tsukushi, small leucine rich proteoglycan)
- UBQLN2 (ubiquilin 2)
- UGDH (UDP-glucose 6-dehydrogenase)
- UTP14A (UTP14A small subunit processome component)
- ZNF148 (zinc finger protein 148)
- ZNF821 (zinc finger protein 821)

Down-regulated or lower (43):
- GOSR2 (golgi SNAP receptor complex member 2)
- GYG2 (glycogenin 2)
- IFNA2 (interferon alpha 2)
- CASP10 (caspase 10)
- ZZEF1 (zinc finger ZZ-type and EF-hand domain containing 1)
- ACOT9 (acyl-CoA thioesterase 9)
- DCAF16 (DDB1 and CUL4 associated factor 16)
- CYP39A1 (cytochrome P450 family 39 subfamily A member 1)
- CALD1 (caldesmon 1)
- CFLAR (CASP8 and FADD like apoptosis regulator)
- ALDH6A1 (aldehyde dehydrogenase 6 family member A1)
- POLR1HASP (POLR1H antisense, pseudogene)
- ATP6V0E1 (ATPase H+ transporting V0 subunit e1)
- CLCNKB (chloride voltage-gated channel Kb)
- PLK1 (polo like kinase 1)
- ATRX (ATRX chromatin remodeler)
- STK10 (serine/threonine kinase 10)
- ZNF839 (zinc finger protein 839)
- HCK (HCK proto-oncogene, Src family tyrosine kinase)
- ATXN7L1 (ataxin 7 like 1)
- CD7 (CD7 molecule)
- ZNRF4 (zinc and ring finger 4)
- CPSF1 (cleavage and polyadenylation specific factor 1)
- AKAP8 (A-kinase anchoring protein 8)
- ARTN (artemin)
- ATP6V0C (ATPase H+ transporting V0 subunit c)
- AKAP1 (A-kinase anchoring protein 1)
- ASAH1 (N-acylsphingosine amidohydrolase 1)
- ERG (ETS transcription factor ERG)
- DENND3 (DENN domain containing 3)
- ANKRA2 (ankyrin repeat family A member 2)
- DNAJB12 (DnaJ heat shock protein family (Hsp40) member B12)
- ACAA1 (acetyl-CoA acyltransferase 1)
- DAZAP1 (DAZ associated protein 1)
- NRG1 (neuregulin 1)
- AKAP9 (A-kinase anchoring protein 9)
- ERAP1 (endoplasmic reticulum aminopeptidase 1)
- ZNF84 (zinc finger protein 84)
- OXCT1 (3-oxoacid CoA-transferase 1)
- ZBTB3 (zinc finger and BTB domain containing 3)
- ZPBP (zona pellucida binding protein)
- HEXIM1 (HEXIM P-TEFb complex subunit 1)
- ZP2 (zona pellucida glycoprotein 2)

Set: CPC010 HEPG2 6H-BRD-K65955264-10.0
